Organism: Homo sapiens
Source: Enrichr library RNA-Seq Disease Gene and Drug Signatures from GEO
Set type: genes differentially expressed between conditions of a GEO RNA-seq study
Resource: http://www.ncbi.nlm.nih.gov/geo/

Up-regulated or higher (497):
ABCE1, ACSL4, ACTB, ACTG1, ACTN1, ACTN4, ACTR3, ADAM9, ADK, AHNAK, ALCAM, ALDH1A3, ALDOA, AMOTL1, ANLN, ANXA1, ANXA2, ANXA3, APLP2, APP, AREG, ARFGEF2, ARHGAP5, ARL6IP1, ARPC3,
ASPH, ASPM, ATAD2, ATF4, ATP1A1, ATP2B1, ATP5F1A, ATP5F1E, AZIN1, B2M, BCAT1, BCLAF1, BPNT2, BRD7, BROX, BTF3, BZW1, C1QBP, CALM1, CALM2, CALR, CALU, CANX, CAP1, CAPN2,
CAPRIN1, CAPZA1, CAST, CBX3, CCDC47, CCNB1, CCND1, CCT2, CCT3, CCT4, CCT5, CCT6A, CCT7, CCT8, CD109, CD164, CD24, CD2AP, CD44, CD55, CDC6, CDH1, CDK1, CENPF, CEP57,
CFL1, CHD4, CHMP5, CKAP5, CLIC4, CLIP1, CLTC, CNBP, CNOT1, COPB2, COTL1, COX6C, COX7C, CPD, CPNE3, CSDE1, CSE1L, CSNK1A1, CTNNAL1, CTNNB1, CTNND1, CTTN, CYCS, DARS1, DCAF13,
DCBLD2, DDX10, DDX17, DDX18, DDX21, DDX3X, DDX5, DEK, DHFR, DHX9, DNAJA1, DNAJA2, DNAJC10, DNMT1, DSC2, DSP, DSTN, DYNC1I2, EEF1A1, EEF1B2, EEF1D, EEF1G, EEF2, EGFR, EIF1AX,
EIF2S1, EIF2S2, EIF2S3, EIF3A, EIF3B, EIF3C, EIF3D, EIF3E, EIF3M, EIF4A1, EIF4A2, EIF4B, EIF4G1, EIF4G2, EIF4H, EIF5, ENDOD1, ENO1, EPCAM, EPRS1, ERBIN, EREG, ERO1A, ERRFI1, ETF1,
EZR, F2RL1, F3, FAM111B, FAT1, FLNA, FLNB, FN1, FTH1, FUT8, G3BP1, GALNT3, GAPDH, GDI2, GHITM, GLG1, GLS, GNL3, GOLGA4, GTPBP4, H1-3, H3-3B, HDLBP, HECTD1, HEXB,
HIF1A, HLA-A, HLA-C, HMGB1, HMGN2, HMMR, HNRNPA1, HNRNPA2B1, HNRNPC, HNRNPDL, HNRNPF, HNRNPH1, HNRNPK, HNRNPU, HSBP1, HSP90AA1, HSP90AB1, HSP90B1, HSPA4, HSPA8, HSPA9, HSPD1, HSPH1, HUWE1, IARS1,
IL6ST, ILF2, IPO5, IQGAP1, ITGA2, ITGA3, ITGA6, ITGAV, ITGB1, ITPRID2, KDM1A, KIF23, KIF5B, KPNA2, KPNB1, KRT18, KRT19, KRT7, KRT8, KRT81, KTN1, LAMA3, LAMB3, LAMC1, LAMC2,
LARS1, LDHA, LDHB, LGALS3BP, LHFPL2, LIPG, LMAN1, LRATD2, LRPPRC, LRRC59, LSM3, LTN1, MAL2, MALT1, MAP4K4, MATR3, MCFD2, MCL1, MCM3, MCM4, METAP2, MLEC, MMP13, MRE11, MT-ATP6,
MT-ATP8, MT-CO1, MT-CO2, MT-CO3, MT-ND1, MT-ND2, MT-ND3, MT-ND4, MT-ND5, MTDH, MTHFD1, MTHFD2, MTPN, MYH9, MYL6, MYO1B, MYO1E, MYOF, NAA15, NAA50, NACA, NAP1L1, NARS1, NCKAP1, NDUFS1,
NET1, NME2, NONO, NOP56, NPM1, NQO1, NUCKS1, NUCLEOLIN, NUDT21, NUFIP2, NUSAP1, OLA1, P4HB, PA2G4, PABPC1, PARK7, PCM1, PCNA, PDIA3, PDIA4, PDIA6, PGK1, PHF3, PKM, PLEC,
PLOD2, PLS3, POMP, PPIA, PPIB, PPIF, PPP1CB, PPP2CA, PPP6R3, PRDX1, PRELID3B, PRKAR1A, PRKDC, PRNP, PRPF40A, PSAT1, PSMA4, PSMA6, PSMC6, PSMD1, PSMD7, PTDSS1, PTP4A2, PTPN11, PTS,
PYGL, RAB10, RAB11A, RAB6A, RACK1, RAD21, RAN, RANBP1, RANBP2, RBBP7, RBM39, RBMX, RDH11, RDX, RHOA, RHOBTB3, RND3, RP11-466H18, RP11-572P18, RP11-641D5, RPL11, RPL12, RPL13, RPL13A, RPL14,
RPL15, RPL17, RPL19, RPL22, RPL23, RPL24, RPL26, RPL27, RPL30, RPL32, RPL34, RPL35, RPL37, RPL37A, RPL38, RPL39, RPL4, RPL41, RPL5, RPL6, RPL7, RPL9P8, RPLP0, RPLP1, RPN2,
RPS10, RPS15A, RPS17, RPS18, RPS19, RPS2, RPS20, RPS23, RPS24, RPS27A, RPS3, RPS3A, RPS4X, RPS6, RPS7, RPS8, RPSA, RRM1, RRM2, RSL1D1, RTRAF, S100A13, SARS1, SAT1, SCD,
SDC4, SERBP1, SERINC3, SET, SETD7, SF3B1, SF3B2, SF3B3, SFPQ, SFRP1, SLC25A3, SLC38A1, SLC38A2, SLC39A6, SLC3A2, SLC7A5, SLIRP, SMC1A, SMC4, SMS, SPAG9, SPTBN1, SRP9, SRSF1, SRSF11,
SRSF3, SRSF6, SSB, SSRP1, ST13, STAG2, STIP1, STT3B, SYAP1, TACSTD2, TAF1D, TARS1, TCERG1, TCP1, TFRC, THAP12, TJP1, TM9SF3, TMBIM6, TMCO1, TMED2, TMEM123, TMOD3, TMPO, TMSB10,
TMTC3, TNC, TNPO1, TOMM5, TOP2A, TOP2B, TOR1AIP2, TPI1, TPM3, TPM4, TPR, TPT1, TPX2, TRIP12, TTC3, TUBA1B, TUBA1C, TUBB, TWF1, TXNDC5, TXNRD1, UBA2, UBB, UBC, UHMK1,
UQCRB, USP1, VCP, VDAC1, VDAC2, VMP1, VPS35, WDR74, XPO1, XPOT, XRCC5, XRCC6, XRN2, YAP1, YBX1, YWHAB, YWHAE, YWHAG, YWHAZ, ZC3H11A, ZC3H15, ZFP91

Down-regulated or lower (498):
AAMDC, ABCA4, ABCA6, ABCC9, ABI3BP, AC006042, AC007318, AC008072, AC010970, AC023283, AC091304, AC112229, AC243587, ACAT2, ACSF2, ACSM3, ACTR3C, ADAM22, ADAMTSL3, ADARB2, ADCY2, ADGRD2, AHRR, AKAP5, AKR1A1,
AL136097, AL596220, ALKBH7, ALPG, ALPP, ANKRD36BP2, ANO2, ANXA6, APELA, APOL1, APOL2, APOL3, ARHGDIB, ARID5B, ARL17B, ARMCX4, ARMH4, ASAP3, ASTN2, ATF7IP2, ATP6V1B1, ATP8B2, ATP9B, ATXN7L1, B9D1,
BCAM, BDKRB2, BEAN1, BEX2, BEX3, BTBD16, BTBD8, C10orf95, C14orf132, C1DP1, C1QTNF3-AMACR, C1R, C20orf144, C3, C8orf88, CA11, CACNB1, CALB1, CARD16, CARINH, CASP1, CCDC144BP, CCDC146, CCND2, CCS,
CD70, CD74, CDH5, CEBPD, CERS4, CES3, CFAP44, CFAP54, CFAP69, CFH, CFI, CHRFAM7A, CLEC2D, CLEC7A, CMAHP, CNFN, COL10A1, COL27A1, COL28A1, COL9A2, COMMD2, COQ10A, CROCCP2, CROCCP3, CSPG4P12,
CTB-63M22, CTB-79E8, CTC-479C5, CTD-2031P19, CTD-2116N17, CTD-2514C3, CTSF, CYBRD1, CYP3A5, CYP51A1, CYSLTR1, DAPK2, DCDC1, DHCR7, DIO2, DLK2, DMAC1, DNAH7, DNAJC22, DNHD1, DNM1P47, ECEL1P1, EEF1A1P16, EFNA1, EIF4EP2,
ELF3, ENKD1, EPHB4, ERP27, ERV3-1, F2RL3, FAM227A, FAM229B, FAM47E, FAT3, FBXO15, FCRL5, FGD3, FGFR3, FKBP1B, FKBP7, FOLR1, FREM2, FSBP, FSIP2, FXYD3, GABARAPL1, GABRP, GBP3, GBP4,
GGT7, GLP2R, GLRA2, GLYATL2, GNG4, GPM6A, GPR153, GPRC5B, GSDMB, GSDMC, H1-4, H1-5, H2AC12, H2AC14, H2AC17, H2AC18, H2AC21, H2AC4, H2AC6, H2AC7, H2BC11, H2BC18, H2BC21, H2BC26, H2BC5,
H2BC7, H2BC9, H3C10, H3C13, H3C3, H3C8, H4C11, H4C13, H4C15, HCN3, HDX, HERC2P3, HES6, HLA-DQA1, HMG20B, HMGB1P5, HMGCS1, HMGN2P5, HMGN3, HRK, HSD17B7, HSD17B7P2, HSP90B2P, IFI27, IFI44,
IFI44L, IFI6, IFIT1, IFIT2, IFITM1, IFITM3, IGFBP5, IGFL1, IGFL1P1, IGHVII-30-43, IL6, IL7R, INHA, INPP5D, INSL4, IPO5P1, IRF1, ISOC2, JAM2, KATNAL2, KCNB1, KIAA1328, KIF6, KITLG, KLRB1,
KPNA5, LAYN, LCN2, LLGL2, LOC102724560, LPAR1, LRCH2, LRP2, LRRIQ1, LRRIQ3, LSAMP, LSS, LYPD5, MAB21L3, MACROD1, MAGED4, MAGED4B, MAP1LC3A, MAPK10, MARCKSL1, MAST1, MC1R, MEGF6, MICOS10-NBL1, MIPOL1,
MMP7, MOK, MOSPD3, MRNIP, MRPL54, MSMO1, MT-ND6, MT1X, MTCO1P15, MTRNR2L1, MTRNR2L10, MTRNR2L13, MTRNR2L4, MTRNR2L6, MTRNR2L8, MTUS1, MUC1, MUC16, MUC4, MVD, MX2, MXD4, MYLK3, MYO7A, MYT1L,
NAT14, NBEAP3, NCKAP5, NECAB3, NEDD9, NIBAN3, NINJ1, NINL, NME9, NMU, NNMT, NOL4L, NPAP1, NPIPB15, NPL, NRSN1, NSUN5P2, OAS2, OLA1P3, OTULINL, PABPC1L2A, PADI2, PBXIP1, PCSK9, PDE1C,
PDE4B, PDE6A, PDGFRL, PDZD4, PGM5, PGM5P2, PLAAT4, PLAC8, PLCG2, PLEKHB1, PLEKHG4B, PLEKHH2, PLEKHO1, PLEKHS1, PLK2, PMFBP1, PNN, PPIAL4G, PPIAP22, PPP2R2B, PRR5-ARHGAP8, PRRT3, PSMB10, PSMC1P5, PSPHP1,
PTCH2, PTCHD4, PTPN22, PXYLP1, QPRT, RAB42, RAB9B, RAG1, RARB, RARRES1, RASSF10, RDH10, RDH16, REXO1L1P, RIC3, RIMS2, RNASE4, RNF207, ROCK1P1, RP1-179P9, RP1-34B20, RP11-1021N1, RP11-111H13, RP11-124L9, RP11-15J10,
RP11-212D19, RP11-305M3, RP11-315D16, RP11-32B5, RP11-330M2, RP11-419C5, RP11-480I12, RP11-515E23, RP11-551L14, RP11-749H20, RP11-777B9, RP11-796G6, RP11-885L14, RP11-96O20, RP11-977G19, RP4-539M6, RP4-631H13, RP5-1022E24, RPL12P42, RPL13AP5, RPL32P29, RPL41P5, RPS2P44, RRP7BP, RTN2,
SACK1A, SALL2, SAMD15, SCARA3, SCNN1A, SCUBE3, SDK1, SEC31B, SELENOM, SERPING1, SFXN5, SH3GL3, SHFL, SHOC1, SLC19A3, SLC1A3, SLC1A6, SLC27A5, SLC35E2A, SLC52A3, SLCO2A1, SLCO4C1, SLFN12L, SMAD6, SMIM11,
SMIM8, SMOC2, SNRPEP4, SNTA1, SOX4, SPANXN3, SPINK9, SPP2, SPTA1, SPTB, SPTLC3, SQLE, SSTR2, ST6GALNAC6, ST8SIA4, STARD9, STEAP4, STIMATE-MUSTN1, STMN1, SULT1A4, SULT1B1, SUSD2, SYCP2L, SYDE1, SYT15,
SYT17, TBC1D8B, TCHHL1, TCIRG1, TEAD2, TECRP1, TEX21P, TGM1, TINCR, TLR3, TM7SF2, TMEM134, TMEM139, TMEM177, TMEM212, TMEM256, TMEM45A, TMEM52B, TMEM67, TMPRSS3, TMPRSS4, TMSB15B, TMSB4XP6, TMT1A, TNFAIP2,
TNFSF10, TNFSF9, TNNC1, TNS1, TP53, TP53I11, TPO, TPTEP1, TRIM17, TRIM22, TRIM31, TRPV6, TSHZ2, TSPAN2, TUBA1A, TVP23C-CDRT4, UBA7, UBD, UBE2L6, UNC80, UQCC2, VAMP1, VGLL1, VMAC, VTCN1,
WDR83OS, WDR86, WTIP, XAF1, YPEL1, YPEL4, ZBED10P, ZBTB8B, ZG16, ZNF114, ZNF117, ZNF321P, ZNF358, ZNF362, ZNF37BP, ZNF471, ZNF488, ZNF519, ZNF738, ZNF767P, ZNF774, ZNF788P, ZNF793

Set: PNN  HCET knockdown GSE73060
Study: GSE73060
